BRD-K19220233_JNK-9L_MCF10A_3_h_10_um
Homo sapiens, Harmonizome dataset LINCS L1000 CMAP Signatures of Differentially Expressed Genes for Small Molecules

Set type: small molecule perturbation
Association: gene-small molecule associations by differential expression of gene following small molecule perturbation
Measurement: gene expression by L1000 assay

Increased expression (52):
- LYPLA1 (lysophospholipase 1)
- GPX3 (glutathione peroxidase 3)
- OLFM1 (olfactomedin 1)
- LAGE3 (L antigen family member 3)
- CALCOCO2 (calcium binding and coiled-coil domain 2)
- HACD2 (3-hydroxyacyl-CoA dehydratase 2)
- TSPAN7 (tetraspanin 7)
- PLCB4 (phospholipase C beta 4)
- SYT1 (synaptotagmin 1)
- GYG2 (glycogenin 2)
- COXFA4L2 (cytochrome c oxidase hypoxia associated subunit FA4L2)
- CD34 (CD34 molecule)
- FABP4 (fatty acid binding protein 4)
- MYCN (MYCN proto-oncogene, bHLH transcription factor)
- COMP (cartilage oligomeric matrix protein)
- PAN2 (poly(A) specific ribonuclease subunit PAN2)
- CLIC4 (CLIC family member 4)
- PLS3 (plastin 3)
- LAPTM4B (lysosomal protein transmembrane 4 beta)
- PRAME (PRAME nuclear receptor transcriptional regulator)
- 1060P11.3
- UCHL1 (ubiquitin C-terminal hydrolase L1)
- STMN2 (stathmin 2)
- SLC26A2 (solute carrier family 26 member 2)
- COL9A3 (collagen type IX alpha 3 chain)
- FCGBP (Fc gamma binding protein)
- HOXC6 (homeobox C6)
- TOM1L1 (target of myb1 like 1 membrane trafficking protein)
- MAB21L2 (mab-21 like 2)
- SCARB2 (scavenger receptor class B member 2)
- MAOA (monoamine oxidase A)
- POSTN (periostin)
- LIMCH1 (LIM and calponin homology domains 1)
- TFPI2 (tissue factor pathway inhibitor 2)
- SDC2 (syndecan 2)
- NTS (neurotensin)
- NRN1 (neuritin 1)
- SERPINE2 (serpin family E member 2)
- ME1 (malic enzyme 1)
- CHL1 (cell adhesion molecule L1 like)
- COL1A2 (collagen type I alpha 2 chain)
- TPD52 (tumor protein D52)
- GJA1 (gap junction protein alpha 1)
- GULP1 (GULP PTB domain containing engulfment adaptor 1)
- BEX1 (brain expressed X-linked 1)
- ATP6AP2 (ATPase H+ transporting accessory protein 2)
- COL3A1 (collagen type III alpha 1 chain)
- MCUR1 (mitochondrial calcium uniporter regulator 1)
- ITM2A (integral membrane protein 2A)
- SEPTIN10 (septin 10)
- IFITM1 (interferon induced transmembrane protein 1)
- GPM6A (glycoprotein M6A)

Decreased expression (143):
ABL1, ADRB2, AHR, ALB, ARHGEF3, ARL4A, AURKA, BACH1, BCL10, BTG2, CAMK2N1, CCL5, CCN3, CD24, CDC25A, CDCA4, CDK5R1, CDKN1B, CDKN2AIP, CEBPD, CITED2, CLP1, CNOT4, CREM, CX3CR1,
CXCL1, CYP1B1, DCLRE1C, DCN, DDIT4, DNAJA1, DNAJB1, DNAJB9, DOCK4, DUSP4, DUSP5, DUSP6, DYRK2, EIF5, ENC1, F5, FADD, FASTKD5, FBP1, FBXO34, FEZ1, FOXO1, FOXO3, GADD45A, GAS1,
GATA6, GDF15, GEMIN4, GNLY, GSDME, GSPT2, HERPUD1, HES1, HIC2, HNMT, HOXA10, HOXA5, HSPA1A, HSPA6, HSPH1, IER2, IER3, IER5, IRS2, ISG20L2, JCHAIN, JUN, KCTD12, KLF4, MAD2L1BP,
MAFB, MAPK1IP1L, MARCKS, MCL1, MEPCE, MMP7, MT1X, MT2A, MTF2, MYC, NEDD9, NET1, NFIL3, NGDN, NOTCH2, NRBF2, NRIP1, OBI1, OSR2, PELO, PHLDA1, PLK2, POLR1C, PPIF, PPP1R10,
PPP1R3D, PTGER4, RBM15, RGS2, RHOB, RIOX1, RPP38, RRS1, RYBP, SERPINA1, SERTAD3, SESN1, SFRP1, SFRP4, SGK1, SIK1, SINHCAF, SLC30A1, SLC61A1, SLC6A14, SMG8, SNAI2, SOX4, TACSTD2, TCF7L2,
TCN1, TGFBR3, TGIF1, TIPARP, TNPO1, TOB2, TSC22D2, WEE1, WIPF2, XBP1, ZCCHC2, ZEB1, ZFAND5, ZFP36L1, ZFP36L2, ZHX2, ZNF232, ZNF267
